Organism: Homo sapiens
Source: DSigDB
Evidence: expression signature from Connectivity Map microarrays

Up in HL60 cells (8):
APP, COPA, DBT, DDX3X, DHX9, EXOC5, NCKAP1L, SLC16A3

Compound: merbromin
